Organism: Homo sapiens
Source: CM4AI KOLF21J CRISPRi Gene Perturbation Atlas, Harmonizome

Up-regulated genes (257):
RABGAP1, ALDH3B2, SMIM15, NUPR1, GPR35, IL1R1, RPS6KA4, MARVELD1, ADAMTSL5, SUPT20H, COX6A2, CTRC, CA5A, CFAP299, GRXCR1, NKX2-5, ZGLP1, VSIR, SLC6A1, ITGAL, TH, ZNF679, P2RY13, FCER1G, PPP4R1,
NPIPB8, ZBTB9, BMP5, HRH4, NEDD4L, CLRN1, CHRNB3, PKHD1L1, HS3ST5, KCNA6, CD226, TEX13D, ANGPTL8, TMEM40, FMO1, PACS1, LAMB3, TEX13A, CHRDL2, PROZ, ATXN7L3, H3C1, CARD16, SSTR5, PRUNE2,
GNGT2, SPATS2, SSX1, PRDM12, SOSTDC1, DNAH12, LRRD1, MIP, CNDP1, VAV1, SLC5A1, ZEB2, WDR33, ABCC1, MLC1, VEGFD, CCL23, TCHH, ZNF606, PRH1-TAS2R14, CCNA1, AQP8, TMIGD2, NCKAP1L, PSG8,
OR10AG1, TACO1, TMEM150B, PPP4C, SMIM17, DDA1, LRFN1, FGR, MAP3K11, SLC25A41, PGLYRP1, TWIST1, GBX2, KLRG2, SDSL, DGCR6, MORN5, PCDHGB5, TNFRSF9, UBOX5, VAV3, HAUS1, TEX53, PHOSPHO1, ATOH1,
CD164L2, HNF1A, PADI6, PABPC1L2B, SELPLG, OC90, LY86, LGALS7B, PLA2G2A, LRRC52, THTPA, PAGE4, FCN3, AADACL4, SMIM31, CA6, GHRHR, ARHGAP27, ARMS2, DEFB119, LRRC43, SRD5A2, ZMIZ1, TECTB, UBAP1,
RNF128, MAL, PTGDS, PCDHGB3, THRA, SCPPPQ1, TDRKH, SFRP4, CD5, CD8B, MBOAT4, BANK1, KCNK13, LAMB4, RSPO3, ZNF593OS, PSMB8, SETD3, ACRBP, KRT80, PADI4, SKIL, PIGM, CALCA, CES5A,
RAB7B, IRF5, ANKRD33, ACKR3, ARHGAP40, KLK11, PRSS21, GPRC5A, GASK1B, SMIM22, LRTM3, SPINK13, SAMM50, PDILT, VPS13D, ASCL2, LY6G5C, KIAA1958, NKX6-3, SELL, PCGF2, TAF4, OR11G2, MZB1, CD80,
GBA3, TGFB2, UPB1, ACACA, HMGCS2, SLC22A13, MUC17, FOXP2, SAMD7, AMPH, SPMIP10, APOBEC2, LPA, CD19, KCTD17, C17orf113, C2orf80, SERPINH1, SPEGNB, MAGEA2, HIC1, STKLD1, CCL5, ABRA, CALHM5,
NRSN1, H3C14, LILRA4, GARIN1A, TNFRSF17, MT3, PCDHAC1, DPYSL5, CABP4, MYBPHL, SERPINB3, NOL3, EFCAB3, SPAG5, VAV2, ZACN, FAM177B, DDX47, CASR, ZIC2, PPP2R2A, LY6G6C, RRP36, CYP3A7, GTSE1,
FAM216B, PNMA6F, RNASE10, CXorf58, DPRX, GOLGA8K, CDC20B, EDAR, PRDM7, TSSK4, KCNA1, GCNT3, INMT, TRPM8, ADH1A, UTS2, USP17L2, CCDC87, NOTO, SPATA46, DPP4, C1QL3, ABCG4, ZNF467, SCRT2,
ZC3H12D, KLHDC1, ACP7, GDF7, STAG3, SLC11A1, PLA2G4E

Silenced gene: FGD5
